Organism: Homo sapiens
Source: Harmonizome dataset LINCS L1000 CMAP Signatures of Differentially Expressed Genes for Small Molecules
Set type: small molecule perturbation
Association: gene-small molecule associations by differential expression of gene following small molecule perturbation
Measurement: gene expression by L1000 assay

Increased expression (61):
JUN, BAG3, DNAJB1, BID, HSPA2, BZW2, S100P, H2BC8, CSTA, CDKN2C, SLC14A1, HBB, PLBD1, SRGN, HSPA6, APOBEC3A, SERPINA1, FOSB, CES1, BEX1, DDIT3, 1060P11.3, H1-10, LUM, HAPLN1,
CHAC1, TNFRSF11B, S100A9, BRINP3, MMP9, JUNB, MUC5B, LYZ, GADD45B, ATF3, OLFM4, EGR1, HSPA1A, BSG, COL11A1, GBP1, SRC, HBD, ZFP36, DNTT, NFKBIA, MNDA, DUSP2, EGR2, PTN,
S100A8, MAFB, RGS5, SCPEP1, LCN2, NKX2-2, PPP1R15A, FCN1, SRSF6, CYBB, ASNS

Decreased expression (42):
- ALCAM (activated leukocyte cell adhesion molecule)
- ANKRD28 (ankyrin repeat domain 28)
- AQP3 (aquaporin 3 (Gill blood group))
- BLTP2 (bridge-like lipid transfer protein family member 2)
- BSPRY (B-box and SPRY domain containing)
- CALM1 (calmodulin 1)
- CANX (calnexin)
- CCL20 (C-C motif chemokine ligand 20)
- CEP170 (centrosomal protein 170)
- CYP2B7P (cytochrome P450 family 2 subfamily B member 7, pseudogene)
- DDHD2 (DDHD domain containing 2)
- ECPAS (Ecm29 proteasome adaptor and scaffold)
- FAM30A (family with sequence similarity 30 member A)
- GOLPH3L (golgi phosphoprotein 3 like)
- HEATR1 (HEAT repeat containing 1)
- IFI44L (interferon induced protein 44 like)
- IL6ST (interleukin 6 cytokine family signal transducer)
- KAZN (kazrin, periplakin interacting protein)
- LGALS1 (galectin 1)
- LPP (LIM domain containing preferred translocation partner in lipoma)
- NBPF10 (NBPF member 10)
- NCK1 (NCK adaptor protein 1)
- NFIB (nuclear factor I B)
- NOTCH2 (notch receptor 2)
- NR2F2 (nuclear receptor subfamily 2 group F member 2)
- PDS5A (PDS5 cohesin associated factor A)
- PEG10 (paternally expressed 10)
- PIP4K2B (phosphatidylinositol-5-phosphate 4-kinase type 2 beta)
- PPAT (phosphoribosyl pyrophosphate amidotransferase)
- PRPF4 (pre-mRNA splicing tri-snRNP complex factor PRPF4)
- RAC2 (Rac family small GTPase 2)
- SEPTIN11 (septin 11)
- SPATS2L (spermatogenesis associated serine rich 2 like)
- TBC1D9B (TBC1 domain family member 9B)
- TCIM (transcriptional and immune response regulator)
- TFF1 (trefoil factor 1)
- TGFBR2 (transforming growth factor beta receptor 2)
- TIAM1 (TIAM Rac1 associated GEF 1)
- TNC (tenascin C)
- UCHL1 (ubiquitin C-terminal hydrolase L1)
- UGCG (UDP-glucose ceramide glucosyltransferase)
- ZBTB18 (zinc finger and BTB domain containing 18)

Gene list: BRD-K28296557_Akt inhibitor IV_SW480_6.0_h_10.0_um
